Silenced gene: ZNF90
Species: Homo sapiens
Database: CM4AI KOLF21J CRISPRi Gene Perturbation Atlas, Harmonizome

Up-regulated genes (267):
AANAT, ABHD17C, ABO, ACER2, ACMSD, ADGRG3, ADGRV1, ADRA2A, AGBL4, AGTR1, ALDH3B1, ALOX15, ANGPTL5, ANGPTL8, ANKRD53, APEH, APOD, ASB15, ASPA, ASTL, ATP2B3, B3GALT2, B4GALT1, BHLHA15, BTNL3,
C4orf46, C4orf50, C7, C8orf48, CALHM5, CAPN14, CARNS1, CASP4, CASQ1, CCDC38, CCL17, CCL27, CD27, CD8A, CDK20, CELA1, CHIC2, CHRDL2, CHRND, CIMIP4, CLDN34, CLEC20A, CLNK, CNTFR, COPS9,
CRX, CTRC, DENND5B, DKK1, DNAH8, DRC5, DUSP8, EFCAB5, EGFLAM, ENTPD3, EPO, ERICH6B, FAM107A, FAM221B, FBXO30, FBXO47, FCER1G, FGD2, FGF4, FGF9, FGFBP1, FOXP3, FRK, GDF10, GFAP,
GJB5, GLT6D1, GLUD2, GLYATL3, GOLGA7B, GOLGA8T, GPR25, GRB14, GREM1, GRIN2C, H3C13, HADHB, HBG2, HCRTR2, HDGFL3, HHIPL2, HK3, HLF, HNRNPA1L3, HP1BP3, HRH4, IDI2, IER5L, IFIT1B, IL23R,
IL2RB, IL6, INSM1, INSYN2B, INTS3, ITGB2, ITK, KCNJ9, KCNK9, KCNS1, KLF7, KLHDC1, KLHL41, KRT222, LCN12, LEO1, LGALS12, LGSN, LIPK, LRRC14B, LRRC55, LRRC72, LRRIQ4, LY6S, MAGEA2,
MAGEA2B, MAGEC3, MAP1S, MAP3K19, MAPKAP1, MARCHF3, MB21D2, MCM5, MEI1, MEIOB, MESP1, MGP, MICU3, MIOX, MRPL40, MTSS1, MUC20, MUC6, MXRA8, MYBPC3, MYO6, MYOF, NCBP2AS2, NCBP3, NEURL3,
NFIX, NOD2, NOX1, NOX3, NPIPB8, NPNT, NPPA, NRG2, NRTN, NSDHL, NT5E, NUGGC, OC90, ODAPH, OR10AG1, OR1R1, OR51B4, OR56A4, OR9H1, OTP, P2RX2, P2RY2, PADI3, PCDHB14, PCDHB7,
PCNA, PDCD6, PDE2A, PDIA3, PF4V1, PGBD4, PHF24, PIK3C2G, PLEKHG3, POLK, PON1, POU5F1, PPAT, PPM1E, PPP1R14C, PRAP1, PRR4, PSMB4, PTGFR, RAB15, RAC2, RAP1GDS1, RBM24, RDH8, RERGL,
RIF1, SCN10A, SDCBP2, SEC14L3, SELE, SERPINB3, SERPIND1, SETSIP, SHQ1, SHROOM4, SLC12A3, SLC22A24, SLC22A25, SLC22A9, SLC2A10, SLC35A1, SLX1A, SMIM35, SMIM47, SOHLH2, SORT1, SOX10, SPACA9, SPINT3, SRGAP2,
SRL, STK40, SUN3, SYT14, TAS2R50, TERB1, TEX10, TG, THTPA, TIGD3, TMC3, TMEM204, TMEM238L, TMEM31, TMEM40, TNFRSF14, TOMM20L, TPPP2, TRAF3IP3, TRIM73, TRPV5, TSGA13, TTC24, TTK, UGT1A10,
UGT1A8, UPK3A, URAD, VPREB3, WT1, XKR3, YIPF7, ZBTB39, ZIC3, ZNF169, ZNF441, ZNF516, ZNF559, ZNF660-ZNF197, ZNF664, ZNF93, ZPBP2
